Organism: Homo sapiens
Source: Enrichr library LINCS L1000 Chem Pert
Set type: genes differentially expressed after treatment with a drug or compound
Resource: https://clue.io/

Up-regulated or higher (87):
ABHD4, ACKR3, AGR2, ALDOC, ALOX5AP, ASS1, BNIP3, BNIP3L, C14orf132, CA12, CD55, CEMIP, CFB, CFH, CFI, COL4A5, COL6A3, COLEC12, CYP4B1, DDIT4, DDR1, DHCR24, DLK1, ETV1, FGG,
FOLR1, FOXO4, GBP2, GCHFR, GLRX, GOLGA8A, HLA-DMA, HLA-DQA1, HLA-DRA, HMGCS1, IDS, IFITM1, IGFBP5, IKZF1, IL1R1, ITM2C, KRT19, LAMA4, LCN2, LDLR, LGALS3BP, LTBP3, LXN, MAGED1, MEIS1,
MGP, MLPH, MSMO1, MXRA5, NID2, NRCAM, NUPR1, ORAI3, PBXIP1, PDGFRL, PECR, PEG3, POSTN, PRDX2, RAB31, RARRES1, RGS2, RHOBTB3, SAT1, SCD, SCNN1A, SELENBP1, SERPINA3, SFTPA2, SLC16A4,
SOX4, SPOCK2, SQSTM1, SULT1A1, SULT1C2, TFPI, TM7SF2, TMEM100, TNFSF10, TRIB2, TSC22D3, YPEL5

Down-regulated or lower (74):
- SUV39H1 (SUV39H1 histone lysine methyltransferase)
- TPM1 (tropomyosin 1)
- ECM1 (extracellular matrix protein 1)
- CRIM1 (cysteine rich transmembrane BMP regulator 1)
- SMAGP (small cell adhesion glycoprotein)
- BIRC5 (baculoviral IAP repeat containing 5)
- UAP1 (UDP-N-acetylglucosamine pyrophosphorylase 1)
- MCM4 (minichromosome maintenance complex component 4)
- RRM2 (ribonucleotide reductase regulatory subunit M2)
- MYBPC1 (myosin binding protein C1)
- PEA15 (proliferation and apoptosis adaptor protein 15)
- GINS2 (GINS complex subunit 2)
- SERPINE1 (serpin family E member 1)
- CDCA8 (cell division cycle associated 8)
- NUTF2 (nuclear transport factor 2)
- CAV1 (caveolin 1)
- GADD45B (growth arrest and DNA damage inducible beta)
- ZWINT (ZW10 interacting kinetochore protein)
- SPDL1 (spindle apparatus coiled-coil protein 1)
- DTL (denticleless E3 ubiquitin protein ligase adapter)
- RGS20 (regulator of G protein signaling 20)
- FEN1 (flap structure-specific endonuclease 1)
- PCNA (proliferating cell nuclear antigen)
- CENPU (centromere protein U)
- TNFRSF12A (TNF receptor superfamily member 12A)
- USP1 (ubiquitin specific peptidase 1)
- CDK1 (cyclin dependent kinase 1)
- RCC1 (regulator of chromosome condensation 1)
- CEP55 (centrosomal protein 55)
- SEH1L (SEH1 like nucleoporin)
- CEACAM5 (CEA cell adhesion molecule 5)
- CDCA4 (cell division cycle associated 4)
- CDC20 (cell division cycle 20)
- EPB41L2 (erythrocyte membrane protein band 4.1 like 2)
- CCNA2 (cyclin A2)
- FOXM1 (forkhead box M1)
- HNRNPH1 (heterogeneous nuclear ribonucleoprotein H1)
- PRKAG2 (protein kinase AMP-activated non-catalytic subunit gamma 2)
- CDC6 (cell division cycle 6)
- AXL (AXL receptor tyrosine kinase)
- CCND1 (cyclin D1)
- VRK1 (VRK serine/threonine kinase 1)
- CHEK2 (checkpoint kinase 2)
- MCM3 (minichromosome maintenance complex component 3)
- ASF1B (anti-silencing function 1B histone chaperone)
- CXCL14 (C-X-C motif chemokine ligand 14)
- CDCA3 (cell division cycle associated 3)
- HNRNPL (heterogeneous nuclear ribonucleoprotein L)
- TMPO (thymopoietin)
- AURKA (aurora kinase A)
- CDC42 (cell division cycle 42)
- RCAN1 (regulator of calcineurin 1)
- MYBL1 (MYB proto-oncogene like 1)
- GINS1 (GINS complex subunit 1)
- YWHAE (tyrosine 3-monooxygenase/tryptophan 5-monooxygenase activation protein epsilon)
- SPRR1A (small proline rich protein 1A)
- HNRNPD (heterogeneous nuclear ribonucleoprotein D)
- TPX2 (TPX2 microtubule nucleation factor)
- SRSF6 (serine and arginine rich splicing factor 6)
- TACC3 (transforming acidic coiled-coil containing protein 3)
- PARP2 (poly(ADP-ribose) polymerase 2)
- DONSON (DNA replication fork stabilization factor DONSON)
- CASP2 (caspase 2)
- NIBAN1 (niban apoptosis regulator 1)
- PLAC8 (placenta associated 8)
- FOSL1 (FOS like 1, AP-1 transcription factor subunit)
- UBE2S (ubiquitin conjugating enzyme E2 S)
- PDAP1 (PDGFA associated protein 1)
- EIF5A (eukaryotic translation initiation factor 5A)
- MELK (maternal embryonic leucine zipper kinase)
- ABCE1 (ATP binding cassette subfamily E member 1)
- RPL37A (ribosomal protein L37a)
- EZH2 (enhancer of zeste 2 polycomb repressive complex 2 subunit)
- RANBP1 (RAN binding protein 1)

Gene set: LJP006 MDAMB231 24H-dasatinib-0.37
